# RUNX1 SHRNA MCF7 HUMAN GSE75070 RNASEQ UP

Organism: Homo sapiens
Source: ChEA3 benchmark signatures
Content: genes that go up after a single transcription factor is knocked out, knocked down or overexpressed (GEO study)

Genes (202):
ABCA12, ABHD2, ACTG1, ADCY1, AGR2, AHNAK, ALCAM, ALDOA, AMFR, ANLN, ARHGAP5, ARRDC3, ATAD2, ATP1A1, ATXN7L3B, BAG1, BCAS1, BNIP3, BNIP3L, CALCR, CAV1, CBX5, CD44, CDV3, CELSR2,
CSDE1, DDX3X, DEPTOR, DHCR7, DST, EEF1A1, EEF1D, EEF2, EIF4B, EIF6, ELAPOR1, ELOVL2, ELP2, ENO1, ESR1, EVL, FLNB, FOS, FRK, FTH1, FXYD3, GAPDH, GATA3, GLUL, GREB1,
GRHL2, GSN, GTF2IP4, H1-2, H1-5, H2AC11, H2AC19, H2AC20, H2BC18, H2BC21, H3-3A, H3-3B, H3C14, H3C15, H3C2, H3C8, H4C14, H4C8, HDLBP, HIF1A, HMCN1, HMGB1, HMGB2, HMGCS1, HMGN1,
HMGN2, HNRNPA1, HSPB1, IDI1, IGF1R, IGFBP5, INSIG1, ISOC1, ITPRID2, JUND, KLK11, KRT18, KRT19, KRT8, LDHA, LMBR1, LONRF2, LPCAT1, LSS, MACF1, MAP3K1, MCCC2, MICA, MORF4L2, MRPL36,
MTRNR2L1, MTRNR2L11, MTRNR2L12, MTRNR2L6, MTRNR2L8, MYL6, MYOF, NAP1L1, NAT8, NCOA3, NDUFB1, NMD3, NONO, NOP53, NRAS, NRIP1, NRSN1, NUCKS1, PABPC1, PARD6B, PDXK, PERP, PGK1, PGR, PIK3R1,
PIK3R3, PKIB, PKM, PKP4, PLCG2, PLLP, PPEF2, PRC1, PRICKLE2, PRLR, PRSS23, PTCH2, PTMA, RAB10, RAB11A, RAB31, RAB3D, RDX, RHOB, RHOBTB3, RPL12, RPL13A, RPL14, RPL15, RPL3,
RPL31, RPL35A, RPL4, RRM2, RXRA, SACK1A, SERPINA3, SFXN2, SH3BP5, SIAE, SLC1A5, SLC22A5, SLC26A2, SLC39A6, SLC6A14, SLC7A2, SMIM14, SPDEF, SPTSSB, ST6GALNAC2, STAG2, STC1, STC2, STMN1, SULF2,
SUMO3, SYNE2, TANC2, TBC1D9, TCAF1, TFF1, TFRC, TMED8, TMEM164, TMEM64, TMPO, TMSB10, TMSB4X, TOB1, TOP2A, TPT1, TUBA1A, TUBA1B, TUBB2A, TXNDC5, UBC, UGDH, USP22, XBP1P1, YWHAZ,
ZNF354B, ZNF91
